# CPC018 PHH 24H-strophanthidin-10.0

Organism: Homo sapiens
Source: Enrichr library LINCS L1000 Chem Pert
Set type: genes differentially expressed after treatment with a drug or compound
Resource: https://clue.io/

Up-regulated or higher (43):
- ZSCAN12 (zinc finger and SCAN domain containing 12)
- CLOCK (clock circadian regulator)
- TCF20 (transcription factor 20)
- GOSR1 (golgi SNAP receptor complex member 1)
- RRAGA (Ras related GTP binding A)
- ZNF512B (zinc finger protein 512B)
- ZYX (zyxin)
- ITFG2 (integrin alpha FG-GAP repeat containing 2)
- IL5RA (interleukin 5 receptor subunit alpha)
- ZNHIT3 (zinc finger HIT-type containing 3)
- TGM2 (transglutaminase 2)
- ZNHIT6 (zinc finger HIT-type containing 6)
- ALDH3A1 (aldehyde dehydrogenase 3 family member A1)
- DPM3 (dolichyl-phosphate mannosyltransferase subunit 3, regulatory)
- ALDH3A2 (aldehyde dehydrogenase 3 family member A2)
- IKBKB (inhibitor of nuclear factor kappa B kinase subunit beta)
- ABHD2 (abhydrolase domain containing 2, acylglycerol lipase)
- ZNF787 (zinc finger protein 787)
- IKBKE (inhibitor of nuclear factor kappa B kinase subunit epsilon)
- FZD9 (frizzled class receptor 9)
- UTP25 (UTP25 small subunit processome component)
- ZNHIT2 (zinc finger HIT-type containing 2)
- EFCAB11 (EF-hand calcium binding domain 11)
- EPAS1 (endothelial PAS domain protein 1)
- MARF1 (meiosis regulator and mRNA stability factor 1)
- IRS4 (insulin receptor substrate 4)
- IMPDH1 (inosine monophosphate dehydrogenase 1)
- MLNR (motilin receptor)
- HTR3A (5-hydroxytryptamine receptor 3A)
- NPM1 (nucleophosmin 1)
- ZNF783 (zinc finger protein 783)
- AHCYL2 (adenosylhomocysteinase like 2)
- BAZ2A (bromodomain adjacent to zinc finger domain 2A)
- HEG1 (heart development protein with EGF like domains 1)
- AFF1 (ALF transcription elongation factor 1)
- ZNF79 (zinc finger protein 79)
- TSR3 (TSR3 ribosome maturation factor)
- FAM149B1 (family with sequence similarity 149 member B1)
- BMP7 (bone morphogenetic protein 7)
- FPGS (folylpolyglutamate synthase)
- PPP6R1 (protein phosphatase 6 regulatory subunit 1)
- EIF1AX (eukaryotic translation initiation factor 1A X-linked)
- IDH2 (isocitrate dehydrogenase (NADP(+)) 2)

Down-regulated or lower (57):
- ALDH1A3 (aldehyde dehydrogenase 1 family member A3)
- ARL3 (ARF like GTPase 3)
- ASGR1 (asialoglycoprotein receptor 1)
- ASRGL1 (asparaginase and isoaspartyl peptidase 1)
- ATP6V0E1 (ATPase H+ transporting V0 subunit e1)
- BMAL1 (basic helix-loop-helix ARNT like 1)
- CACYBP (calcyclin binding protein)
- CALM1 (calmodulin 1)
- CASKIN2 (CASK interacting protein 2)
- CCL5 (C-C motif chemokine ligand 5)
- CD33 (CD33 molecule)
- CD47 (CD47 molecule)
- CDK1 (cyclin dependent kinase 1)
- CHMP1B (charged multivesicular body protein 1B)
- CLCN7 (Cl-/H+ antiporter 7)
- COASY (Coenzyme A synthase)
- COPZ2 (coat protein complex I subunit zeta 2)
- CRB1 (crumbs cell polarity complex component 1)
- DNASE2 (deoxyribonuclease 2, lysosomal)
- DPY19L2P2 (DPY19L2 pseudogene 2)
- DRD1 (dopamine receptor D1)
- DRD2 (dopamine receptor D2)
- DYNC2LI1 (dynein cytoplasmic 2 light intermediate chain 1)
- EPB41L1 (erythrocyte membrane protein band 4.1 like 1)
- EPHB1 (EPH receptor B1)
- EPRS1 (glutamyl-prolyl-tRNA synthetase 1)
- EYA2 (EYA transcriptional coactivator and phosphatase 2)
- FRZB (frizzled related protein)
- GLOD4 (glyoxalase domain containing 4)
- GYS1 (glycogen synthase 1)
- HECW1 (HECT, C2 and WW domain containing E3 ubiquitin protein ligase 1)
- IL22RA1 (interleukin 22 receptor subunit alpha 1)
- KNOP1 (lysine rich nucleolar protein 1)
- LEPR (leptin receptor)
- LINC00574 (long independently transcribed non-coding RNA 574)
- LPCAT4 (lysophosphatidylcholine acyltransferase 4)
- MISP (mitotic spindle positioning)
- NFIL3 (nuclear factor, interleukin 3 regulated)
- NOP14-AS1 (NOP14 antisense RNA 1)
- NPEPL1 (aminopeptidase like 1)
- PIK3C2B (phosphatidylinositol-4-phosphate 3-kinase catalytic subunit type 2 beta)
- POLG2 (DNA polymerase gamma 2, accessory subunit)
- PPP2R3C (protein phosphatase 2 regulatory subunit B''gamma)
- RASA1 (RAS p21 protein activator 1)
- REEP4 (receptor accessory protein 4)
- RETREG2 (reticulophagy regulator family member 2)
- RPA1 (replication protein A1)
- RRN3 (RNA polymerase I transcription factor RRN3)
- SLC25A16 (solute carrier family 25 member 16)
- SLC27A3 (solute carrier family 27 member 3)
- SOCS2 (suppressor of cytokine signaling 2)
- TBP (TATA-box binding protein)
- TMCO1 (transmembrane and coiled-coil domains 1)
- TMEM267 (transmembrane protein 267)
- UGGT1 (UDP-glucose glycoprotein glucosyltransferase 1)
- WSB2 (WD repeat and SOCS box containing 2)
- ZDHHC6 (zDHHC palmitoyltransferase 6)
